Set: CPC016 MCF7 24H-n-[2-(piperidinylamino)ethyl]-4-iodobenzamide-10.0
Species: Homo sapiens
Database: Enrichr library LINCS L1000 Chem Pert
Set type: genes differentially expressed after treatment with a drug or compound
Resource: https://clue.io/

Up-regulated or higher (67):
PRY INHBE IDH1 ADCYAP1 ATP5MG ARHGAP33 MEAK7 RAD50 IFI44L EIF5A CEP76 APIP ASB4 AKAP13 ZNF451 CFH TRPM3 AKT1 CCND2 CLEC7A CORIN DSG2 WSB2 KCNF1 INTS3
PPIA ZXDC COMT LHCGR CRY2 IFT122 CNOT3 HIP1R IQGAP1 ABR JPT2 MPP3 DGAT1 EHD1 GPER1 ALDH18A1 AP1S1 ZWINT PKLR ERG28 PRPF18 ZXDB PPFIBP2 IGF1R TRIM13
ANXA2P1 KCNJ12 PRR14 IDH3G KIAA0509 CNOT8 TP53BP1 AKR7A3 ESR1 IDH2 WNT7A SNHG20 GOLGA2 ABHD6 HBB CCDC91 ARID4B

Down-regulated or lower (18):
GPR161, GAPDH, ATP2A3, GGCX, ELK1, DNAJA2, AGK, CELA2B, ASAH1, ASAP2, GABBR1, DYNLL1, NVL, HLA-DMA, COL4A3, WIPF2, NET1, SLC2A6
